Gene set: TNFA-HS578T
Species: Homo sapiens
Database: Enrichr library LINCS L1000 Ligand Perturbations
Set type: genes differentially expressed after treatment with a ligand
Resource: https://clue.io/

Up-regulated or higher (164):
TNFSF10, NNMT, IL1B, SLC39A14, TNFRSF11B, GCH1, IFI44, ATP1B1, PDGFRL, GFPT2, HLA-F, ANPEP, RCAN1, CADM1, OAS1, PDE4B, IGFBP5, CD47, CYP1B1, CCL20, TAP1, PROM1, TCIM, RIPK2, GBP1,
ISG20, IL6, RSAD2, ATF5, SQOR, PARP12, BAMBI, DPYSL3, CTSS, IFIH1, PHLDA1, TNFRSF10B, OAS3, DUSP6, TNFAIP2, COL15A1, CDH2, STC1, TFPI2, CSF2, SLC47A1, SRGN, SELE, SOD2, ICAM1,
NFKBIE, SERPINA3, SOX9, SERPINA5, SIRPA, SLAMF8, G0S2, CLEC5A, BST2, ZC3H12A, CXCL10, MMP9, BCL3, MIR22HG, WARS1, TNFAIP3, MGP, CXCL6, FBP1, NFKB1, CD55, RGS16, CCL8, CEBPD, INHBA,
CCL5, HLA-E, TICAM1, DLK1, THBS1, CD14, GBP2, CXCL5, NFKB2, NAMPT, CYLD, PDZK1IP1, TNF, PLAU, OPTN, APOL3, SPARC, MX1, NINJ1, TNIP1, LAMC2, CASP10, C1S, SGK1, RFX5,
SLC39A8, IFIT5, CXCL3, IKBKE, SLC43A3, CXCL11, CX3CL1, PLAT, C3, TMOD1, RIGI, BIRC3, TAPBP, BIRC2, WWC2, HIVEP2, TNFAIP6, RNF144A, PLAUR, VCAM1, NFE2L3, CXCL8, IL32, IFIT3, LGALS3BP,
ATF3, NIBAN1, XPO7, MAP2K3, EFNA1, CXCL1, OAS2, HERC5, VCAN, MAFF, SDC4, SLC31A2, GREB1, EGR2, RELB, CSGALNACT1, SERPINA1, CD83, BTG2, IRF1, LTB, MCL1, CXCL9, FILIP1L, IER3,
MMP1, CSF1, NFKBIA, JUN, JUNB, IFI30, FCN1, STAT1, CXCL2, SULF1, CFB, IFI27, IFIT1, DRAM1

Down-regulated or lower (144):
SPRR1A, SRSF6, S100A14, EFEMP1, NTS, STK26, F12, S100P, NR2F2, NVL, CAT, PAX5, PDLIM1, CNOT4, HMG20B, BLNK, CCNB1, POU2AF1, RGS2, SPINK5, NCK1, ACTN1, SDC1, S100A7, RNF167,
KRT15, PIK3R1, ZNF91, CDC42, NOTCH3, FBXL12, SPRR3, SLURP1, EIF2S3, TUBA4A, SCD, CFD, SCGB2A2, KRT8, CXADR, RBM3, BUB3, MCAM, JCHAIN, PTEN, IGFBP2, EIF3E, CYP4B1, IGKV4-1, PRKCB,
ADK, CHRDL1, JAG2, DIPK1A, H4C3, MTSS1, PITX1, HPGD, PTPN13, CHI3L1, TYRP1, PPP1R3C, IGHM, KRT19, ADD3, SYBU, SPARCL1, PFN2, KRT14, FOXD1, GPX3, CITED2, CRNN, SFN, CTNNB1,
GABRP, RHCG, SPRR1B, TRIAP1, PUF60, KLK5, IGHD, SPINK1, EPAS1, LRRFIP1, CRABP1, KCNMA1, APOD, SERPINB1, CALML3, CEACAM5, TMEM14A, ACTR2, KRT5, ERBB2, CD24, QRSL1, SCGB2A1, LY6D, MS4A1,
KRT6A, VGLL1, SKAP2, SELENOP, EZR, FLNA, ECM1, PRSS23, FLG, S100A2, TLCD3A, HOXB6, CXCL14, KRT13, PDLIM2, AQP3, ENPP2, SERPINB3, ALDH3A1, PLS3, TFAP2B, MYC, SCGB1A1, RELN, CERS6,
KRT1, PRR7, YBX3, GTPBP8, CALML5, RNASE1, DSP, CBX6, REEP1, CRABP2, TPM4, KRT4, TOB1, ZNF580, CALD1, DEFB1, SH3BGRL, IGFBP3, OLFML3
